Set: MGS107 Murine diaphragm age7d mdx v ctl PMID 14681298
Species: Mus musculus
Database: Enrichr library SysMyo Muscle Gene Sets
Study: PMID:14681298
Set type: genes differentially expressed in disease samples or models against controls
Resource: http://sys-myo.rhcloud.com/

Down-regulated or lower (33):
- Cacng1 (calcium channel, voltage-dependent, gamma subunit 1)
- Actc1 (actin, alpha, cardiac muscle 1)
- Mbp (myelin basic protein)
- Stbd1 (starch binding domain 1)
- Gtf2h1 (general transcription factor II H, polypeptide 1)
- Maged2 (MAGE family member D2)
- Cfd (complement factor D)
- Ssr3 (signal sequence receptor, gamma)
- Kcne5 (potassium voltage-gated channel subfamily E regulatory subunit 5)
- Pvalb (parvalbumin)
- Mybph (myosin binding protein H)
- Tnxb (tenascin XB)
- Gpd2 (glycerol phosphate dehydrogenase 2, mitochondrial)
- AC151712.4
- Plac9 (placenta specific 9)
- Atp1b2 (ATPase, Na+/K+ transporting, beta 2 polypeptide)
- Ca3 (carbonic anhydrase 3)
- Pdlim7 (PDZ and LIM domain 7)
- Gadd45a (growth arrest and DNA-damage-inducible 45 alpha)
- Gamt (guanidinoacetate methyltransferase)
- Reep1 (receptor accessory protein 1)
- Sar1b (secretion associated Ras related GTPase 1B)
- Rora (RAR-related orphan receptor alpha)
- Efhd1 (EF hand domain containing 1)
- Sh3bgr (SH3-binding domain glutamic acid-rich protein)
- Adipoq (adiponectin, C1Q and collagen domain containing)
- Aqp4 (aquaporin 4)
- Csrp3 (cysteine and glycine-rich protein 3)
- Spp1 (secreted phosphoprotein 1)
- Gpd1 (glycerol-3-phosphate dehydrogenase 1 (soluble))
- Pdlim3 (PDZ and LIM domain 3)
- Art3 (ADP-ribosyltransferase 3)
- Actn3 (actinin alpha 3)
